# AD-37-UF49_10uM

Organism: Homo sapiens
Source: Harmonizome dataset NIBR DRUG-seq U2OS MoA Box Gene Expression Profiles
Set type: drug perturbation
Association: gene-drug perturbation associations by differential expression of gene following drug perturbation
Measurement: gene expression by RNA-seq

Dose=10uM, (S)-N1-(4-Methyl-5-(2-(1-methylcyclopropyl)pyridin-4-yl)thiazol-2-yl)pyrrolidine-1,2-dicarboxamide, Phosphatidylinositol 3-Kinase alpha (PI3Kalpha) Inhibitors targeting PIK3CA (Novartis, 59293686)

Increased expression (125):
- NNMT (nicotinamide N-methyltransferase)
- NPC2 (NPC intracellular cholesterol transporter 2)
- IGFBP7 (insulin like growth factor binding protein 7)
- TIMP1 (TIMP metallopeptidase inhibitor 1)
- RPL28 (ribosomal protein L28)
- CCN2 (cellular communication network factor 2)
- RPL19 (ribosomal protein L19)
- RPS9 (ribosomal protein S9)
- SMIM29 (small integral membrane protein 29)
- CST3 (cystatin C)
- RPL10A (ribosomal protein L10a)
- RPS16 (ribosomal protein S16)
- MT2A (metallothionein 2A)
- CXCL14 (C-X-C motif chemokine ligand 14)
- IER3 (immediate early response 3)
- RPL13A (ribosomal protein L13a)
- C12orf57 (chromosome 12 open reading frame 57)
- KRT17 (keratin 17)
- SCG5 (secretogranin V)
- HDAC5 (histone deacetylase 5)
- ITGB5 (integrin subunit beta 5)
- PFDN5 (prefoldin subunit 5)
- RPL23 (ribosomal protein L23)
- HRNR (hornerin)
- RPL15 (ribosomal protein L15)
- RPL34 (ribosomal protein L34)
- CRYAB (crystallin alpha B)
- CTSL (cathepsin L)
- MYL2 (myosin light chain 2)
- RPS11 (ribosomal protein S11)
- RPL18A (ribosomal protein L18a)
- ETHE1 (ETHE1 persulfide dioxygenase)
- RPL27A (ribosomal protein L27a)
- FAU (FAU ubiquitin like and ribosomal protein S30 fusion)
- UXT (ubiquitously expressed prefoldin like chaperone)
- RPLP1 (ribosomal protein lateral stalk subunit P1)
- RPS19 (ribosomal protein S19)
- TAGLN (transgelin)
- CD9 (CD9 molecule)
- UBA52 (ubiquitin A-52 residue ribosomal protein fusion product 1)
- C19orf33 (chromosome 19 open reading frame 33)
- RPS3 (ribosomal protein S3)
- MRPL13 (mitochondrial ribosomal protein L13)
- MYL12A (myosin light chain 12A)
- GLRX (glutaredoxin)
- CLPTM1L (CLPTM1 like)
- RPL3 (ribosomal protein L3)
- UBC (ubiquitin C)
- RPL18 (ribosomal protein L18)
- KISS1 (KiSS-1 metastasis suppressor)
- RPLP2 (ribosomal protein lateral stalk subunit P2)
- SERF2 (small EDRK-rich factor 2)
- RPS23 (ribosomal protein S23)
- APOBEC3B (apolipoprotein B mRNA editing enzyme catalytic subunit 3B)
- ZNF90 (zinc finger protein 90)
- RPL5 (ribosomal protein L5)
- SSR4 (signal sequence receptor subunit 4)
- CTSB (cathepsin B)
- RPS13 (ribosomal protein S13)
- RBP1 (retinol binding protein 1)
- RSL24D1 (ribosomal L24 domain containing 1)
- TMEM258 (transmembrane protein 258)
- ATP6V0B (ATPase H+ transporting V0 subunit b)
- GAS6 (growth arrest specific 6)
- EEF1D (eukaryotic translation elongation factor 1 delta)
- PPP3CA (protein phosphatase 3 catalytic subunit alpha)
- RPL12 (ribosomal protein L12)
- THBS1 (thrombospondin 1)
- TMSB10 (thymosin beta 10)
- RPS8 (ribosomal protein S8)
- SERPINE1 (serpin family E member 1)
- RPS10 (ribosomal protein S10)
- IL18 (interleukin 18)
- RPL37 (ribosomal protein L37)
- TMEM45A (transmembrane protein 45A)
- COX7C (cytochrome c oxidase subunit 7C)
- CITED2 (Cbp/p300 interacting transactivator with ED-rich tail 2)
- DDOST (dolichyl-diphosphooligosaccharide--protein glycosyltransferase non-catalytic subunit)
- RPS27A (ribosomal protein S27a)
- RPS24 (ribosomal protein S24)
- COX4I1 (cytochrome c oxidase subunit 4I1)
- RACK1 (receptor for activated C kinase 1)
- RPS4X (ribosomal protein S4 X-linked)
- RPS17 (ribosomal protein S17)
- CD63 (CD63 molecule)
- AKR1A1 (aldo-keto reductase family 1 member A1)
- GABARAP (GABA type A receptor-associated protein)
- WDR45 (WD repeat domain 45)
- RABAC1 (Rab acceptor 1)
- PMEPA1 (prostate transmembrane protein, androgen induced 1)
- MYL12B (myosin light chain 12B)
- APRT (adenine phosphoribosyltransferase)
- PSME1 (proteasome activator subunit 1)
- RPL7A (ribosomal protein L7a)
- C6orf15 (chromosome 6 open reading frame 15)
- RPS6 (ribosomal protein S6)
- KRT18 (keratin 18)
- RPL26 (ribosomal protein L26)
- ATRAID (all-trans retinoic acid induced differentiation factor)
- LRRC8A (leucine rich repeat containing 8 VRAC subunit A)
- TSTD1 (thiosulfate sulfurtransferase like domain containing 1)
- COX6B1 (cytochrome c oxidase subunit 6B1)
- YPEL3 (yippee like 3)
- RPS18 (ribosomal protein S18)
- CD274 (CD274 molecule)
- RPL38 (ribosomal protein L38)
- VPS28 (VPS28 subunit of ESCRT-I)
- PTP4A3 (protein tyrosine phosphatase 4A3)
- MFAP5 (microfibril associated protein 5)
- GSTO1 (glutathione S-transferase omega 1)
- ERGIC3 (ERGIC and golgi 3)
- SAA2 (serum amyloid A2)
- CMTM3 (CKLF like MARVEL transmembrane domain containing 3)
- RPL27 (ribosomal protein L27)
- RPL31 (ribosomal protein L31)
- ALKBH7 (alkB homolog 7, RNA demethylase)
- C5orf46 (chromosome 5 open reading frame 46)
- SH3PXD2A (SH3 and PX domains 2A)
- DOK5 (docking protein 5)
- LAMTOR2 (late endosomal/lysosomal adaptor, MAPK and MTOR activator 2)
- TMBIM6 (transmembrane BAX inhibitor motif containing 6)
- PDGFRB (platelet derived growth factor receptor beta)
- EDN1 (endothelin 1)
- CAMK2N1 (calcium/calmodulin dependent protein kinase II inhibitor 1)
- NDUFB11 (NADH:ubiquinone oxidoreductase subunit B11)

Decreased expression (55):
- NDUFAF8 (NADH:ubiquinone oxidoreductase complex assembly factor 8)
- COTL1 (coactosin like F-actin binding protein 1)
- DDIT4 (DNA damage inducible transcript 4)
- SLC25A21 (solute carrier family 25 member 21)
- AP1M2 (adaptor related protein complex 1 subunit mu 2)
- SUMO2 (small ubiquitin like modifier 2)
- LOC112694756 (uncharaterized LOC112694756)
- TPI1 (triosephosphate isomerase 1)
- TMSB4X (thymosin beta 4 X-linked)
- EDN2 (endothelin 2)
- JPT1 (Jupiter microtubule associated homolog 1)
- RRM2 (ribonucleotide reductase regulatory subunit M2)
- PFDN1 (prefoldin subunit 1)
- CALB2 (calbindin 2)
- PRELID1 (PRELI domain containing 1)
- CCND3 (cyclin D3)
- DHRS2 (dehydrogenase/reductase 2)
- PGK1 (phosphoglycerate kinase 1)
- GET4 (guided entry of tail-anchored proteins factor 4)
- HNRNPA2B1 (heterogeneous nuclear ribonucleoprotein A2/B1)
- PSMD8 (proteasome 26S subunit, non-ATPase 8)
- SRMS (src-related kinase lacking C-terminal regulatory tyrosine and N-terminal myristylation sites)
- SCD (stearoyl-CoA desaturase)
- PRDX1 (peroxiredoxin 1)
- ADRM1 (ADRM1 26S proteasome ubiquitin receptor)
- OAZ1 (ornithine decarboxylase antizyme 1)
- PDZD2 (PDZ domain containing 2)
- TMEM255A (transmembrane protein 255A)
- GPT2 (glutamic--pyruvic transaminase 2)
- ZWINT (ZW10 interacting kinetochore protein)
- CCT7 (chaperonin containing TCP1 subunit 7)
- DNAJC5 (DnaJ heat shock protein family (Hsp40) member C5)
- HNRNPAB (heterogeneous nuclear ribonucleoprotein A/B)
- BNIP3 (BCL2 interacting protein 3)
- COX20 (cytochrome c oxidase assembly factor COX20)
- AP2S1 (adaptor related protein complex 2 subunit sigma 1)
- HRCT1 (histidine rich carboxyl terminus 1)
- PDCD5 (programmed cell death 5)
- MRGBP (MRG domain binding protein)
- UPP1 (uridine phosphorylase 1)
- WDR5 (WD repeat domain 5)
- UBE2C (ubiquitin conjugating enzyme E2 C)
- ELAC2 (elaC ribonuclease Z 2)
- DTYMK (deoxythymidylate kinase)
- EIF5AL1 (eukaryotic translation initiation factor 5A like 1)
- POLR2E (RNA polymerase II, I and III subunit E)
- NEFL (neurofilament light chain)
- DYNLL2 (dynein light chain LC8-type 2)
- TOMM40 (translocase of outer mitochondrial membrane 40)
- SEC22C (SEC22 homolog C, vesicle trafficking protein)
- EEF1A2 (eukaryotic translation elongation factor 1 alpha 2)
- KPNB1 (karyopherin subunit beta 1)
- HOMER2 (homer scaffold protein 2)
- ASRGL1 (asparaginase and isoaspartyl peptidase 1)
- TRIM16 (tripartite motif containing 16)

Link: https://pubchem.ncbi.nlm.nih.gov/compound/59293686
